Gene list: metacycline-4062
Species: Homo sapiens
Database: Harmonizome dataset CMAP Signatures of Differentially Expressed Genes for Small Molecules
Set type: small molecule perturbation
Association: gene-small molecule associations by differential expression of gene following small molecule perturbation
Measurement: gene expression by microarray

Increased expression (100):
ADRA1A, AGTR1, AKAP6, ALDH3B2, ANGPT4, AUTS2, B4GALT1, BAAT, BEGAIN, BORCS6, BRINP2, BTNL3, C2CD2L, C5AR2, CCDC134, CCDC170, CCL22, CD5, CHRNA1, CHRNE, CLPS, COL11A1, COL14A1, COL21A1, CSF1R,
CSF2RB, CYTH1, CYTH4, DCAF1, DCTN1, DICER1, EXOSC1, FGF4, FRMD4B, GAD2, GJA8, GLB1L, GPR157, GSPT1, HFE, HHIPL2, HOXD13, HP, HRH4, HSD3B2, IHH, INSR, ITGB4, KIF1A, KLHL4,
KRT16, LAMB4, MME, MTRF1L, NOP14-AS1, NR1H4, NRG2, OMD, OR2B6, PCDHA9, PDE10A, PDE12, PDE4D, PHYHIP, PLA2G3, PMFBP1, POU2F3, PPARD, PPIL2, PPP1R2C, PPP1R37, PRB1, PTBP3, PTPN1, RIF1,
RPS14, SARM1, SEC14L4, SEMA3E, SFTPB, SLC12A4, SLC6A16, SLITRK2, SPRED2, SSTR5, STOML1, SULT2A1, SULT2B1, TBC1D2B, TFCP2L1, TNFRSF9, TPSAB1, TRIM15, VNN2, WNT2B, WT1-AS, XIST, ZNF155, ZNF391, ZNF484

Decreased expression (96):
ABCC6, ADAM23, ANP32A-IT1, APOLD1, ARHGEF16, ARHGEF38, BIRC3, BTC, C3AR1, CA11, CAMTA2, CDADC1, CFAP45, CHRNA9, CLIC3, CYB5R2, DGCR11, DMTN, DNM3, DPYS, EFNA3, EFNB1, EN1, EPPK1, ERCC2,
FAM110B, FBXO22, FBXO31, GNA14, GPC3, GPRIN2, GRM4, HOXA6, HSF2BP, HTR1D, IFT140, IFT54, IL12A, IL22, KANSL1L, KCNS1, KCNS3, KIFC3, KLF13, LIME1, LRP5L, LRRC2, MAN2C1, MATN3, MED15,
MTCP1, MTSS2, NAA80, NGF, NKX3-2, NOD1, NRTN, OR1D2, OSMR, OXCT2, PID1, PLA2G1B, PLD3, PLXNB3, PRSS12, PTK6, RGCC, RSPH14, S1PR1, SCN1B, SLC16A6, SLC18A2, SMPDL3B, SOD3, SSTR4,
STEAP4, TAS2R10, TBC1D17, TBKBP1, THSD4, TINAGL1, TNFRSF14, TRAF2, TRIM45, TRPM4, VWA1, WDR62, XAB2, XRCC3, ZFP30, ZNF219, ZNF37BP, ZNF549, ZNF749, ZNF76, ZNF768
